Organism: Mus musculus
Source: Enrichr library HDSigDB Mouse 2021
Set type: gene signatures collected for Huntington's disease research
Resource: https://www.hdinhd.org/

Genes (553):
A4galt, Aatf, Abca12, Abhd5, Abracl, Acad8, Acadl, Acbd4, Acsf3, Actn2, Acy3, Adhfe1, Adm, Adora1, Afmid, Agl, Agrp, Ahsp, Ajuba, Akr1b7, Akt3, Alas1, Aldh5a1, Alg11, Amotl2,
Ankrd17, Anks3, Ano10, Apba2, Apoc2l, Apool, App, Arap1, Arhgef28, Arhgef4, Arhgef40, Armcx2, Armcx6, Arnt2, Arrdc2, Ascl1, Asphd2, Atat1, Atp11a, Atp1a1, Auh, Bag3, Bcam, Bend6, Bet1l,
Bmp2, Bmp7, Bmyc, Brinp2, Cabin1, Cacnb1, Cadm1, Calml4, Capg, Cbx8, Ccdc122, Ccdc159, Ccdc22, Cck, Cd300lb, Cd74, Cdc25b, Cdin1, Cdk18, Cdkn1c, Cela1, Cep250, Cfap53, Cfd, Cgn,
Chaf1a, Chchd2, Chchd2l2, Chgb, Chkb, Chpt1, Chrnb4, Chst1, Cibar2, Cilp, Cirbp, Ckb, Clcnkb, Clk1, Clk4, Clstn1, Clu, Cnpy4, Coasy, Col4a1, Col5a1, Coro1a, Cox4i2, Crat, Creld2,
Crybb2, Crym, Csad, Cxxc1, Cyb5b, Cybc1, Dap, Dclk1, Ddc, Ddx18, Dennd5a, Depdc5, Derl3, Dgkh, Dhodh, Dhrs11, Dhx34, Disp2, Dlk1, Dll4, Dlx3, Dnmt3b, Dok1, Dpep3, Dpp9,
Drc4, Ece2, Ech1, Eci1, Efemp2, Eftud2, Ehd3, Ell3, Elovl3, Emilin1, Eml5, Eno3, Enoph1, Epas1, Epb41l4a, Ephx1, Epsti1, Fahd2a, Fam110b, Fam162a, Fam20c, Fam3a, Fam53a, Fasn, Fastk,
Fbxl20, Fbxo36, Fbxo8, Fem1b, Fetub, Fez1, Ffar3, Fgf21, Fig4, Fjx1, Fkbp14, Fkbp7, Flna, Gabarapl1, Gadd45a, Galk1, Galm, Galnt12, Galnt14, Galnt9, Gamt, Gas2, Gcdh, Gipr, Glul,
Gmppb, Gnb3, Gnpat, Golga7b, Golm1, Gpld1, Gpr146, Gpx8, Grhpr, Grin2c, Grina, Grk2, Grk5, Gse1, Gsta13, Gstm2, Gstm5, Gstm7, Habp4, Hadhb, Hamp2, Hapln2, Hcn2, Hcst, Heatr5a,
Heatr5b, Hes1, Hibadh, Hid1, Higd1a, Hmgcr, Hmox1, Hoga1, Hoxd4, Hpca, Hr, Htatip2, Htra2, Htra4, Hyal1, Id1, Iffo1, Ifi44l, Ifitm1, Ifitm2, Ifnar1, Ift80, Igfbp6, Il17rc, Il17re,
Ing3, Ing4, Iqgap3, Irf2bpl, Irf3, Isl1, Itfg2, Itga3, Itga7, Izumo4, Kash5, Kazald1, Kcnab3, Kcnip3, Kctd16, Kctd6, Kiss1r, Klc3, Klhdc8b, Klhl2, Klhl35, Krt18, Krt8, L1cam, L3hypdh,
Lancl1, Lcmt1, Ldhb, Lingo1, Loxl3, Lpcat2, Lpxn, Lrrc52, Lrrc8d, Ly6d, Macrod1, Mad1l1, Man1a2, Mapk13, Mapk6, Mapk8ip1, Mat2b, Mau2, Mbd1, Mcam, Mccc2, Mcm5, Mcoln1, Mcub, Mdga1,
Mei1, Mfsd2a, Mgat5b, Mical2, Mios, Mipol1, Mis18a, Morn2, Mov10, Mpnd, Mrm1, Mrpl4, Msra, Mss51, Mta1, Mterf4, Mthfd1l, Mturn, Mtus2, Mus81, Mybbp1a, Mycn, Myo1a, Napa, Nectin1,
Nedd4l, Neurl4, Nfkb2, Nfx1, Nfyb, Ngly1, Niban3, Nit1, Nkd1, Nmrk1, Nol3, Nomo1, Npepl1, Npy1r, Nrbp2, Nrn1, Nrn1l, Nudt17, Nudt6, Nudt8, Nup210, Olfm1, Optn, Orai3, Ormdl2,
Osbpl5, Osgin1, Otud7a, P2rx2, P2ry6, P3h3, Paox, Pbxip1, Pcdh1, Pcdha5, Pced1a, Pcolce, Pcolce2, Pde4dip, Pdlim4, Pfkl, Pfkp, Phc1, Pi4kb, Pip5kl1, Pithd1, Pkdcc, Pkn1, Pla2g2c, Plcb4,
Plec, Plekhb1, Plxdc1, Plxnd1, Pmm1, Pnck, Pnoc, Pold1, Pole, Pomgnt2, Ppfia2, Ppfibp2, Ppip5k2, Ppm1j, Prag1, Prdx5, Prkca, Prkn, Prmt8, Proca1, Prodh, Prpf38b, Prrt4, Ptpn18, Pwp2,
Pxmp4, Qdpr, Qrsl1, R3hcc1, R3hdm1, Rab26, Rab3d, Rab7b, Rabac1, Rad52, Rara, Rasl11a, Rbp4, Rcn3, Rec8, Rem2, Rflnb, Rgs11, Rgs13, Rgs9, Rhbdl1, Rimbp3, Rit1, Rnf10, Rnf207,
Rnf217, Rps6ka1, Rps6ka5, Rpusd3, Rrh, Rsph9, Rsrp1, S100a16, Sbds, Sbf1, Sbf2, Scg2, Scg5, Scgb1c1, Scube1, Sdc2, Selenos, Septin10, Serpinf1, Serpini1, Sez6, Sez6l, Sez6l2, Sfxn5, Sgce,
Sgk1, Sgms2, Sgpp2, Sgsm2, Sh2d5, Sh3bgr, Sh3bp4, Shkbp1, Shox2, Shroom3, Sil1, Sirt3, Sirt4, Slc10a4, Slc12a4, Slc16a3, Slc25a26, Slc2a4, Slc33a2, Slc35d2, Slc50a1, Slco3a1, Slit3, Slu7, Smarcal1,
Smarcd3, Smpd5, Smpdl3b, Smtn, Snai2, Snap25, Sncg, Snx32, Sox12, Spaca6, Sparc, Spidr, Spp2, Sptan1, Sqle, Ssc4d, Sspn, Stac, Stap2, Stat5b, Stk38l, Styxl1, Syngr2, Syp, Sytl1,
Tacc2, Tango2, Tapbpl, Tax1bp3, Tcea3, Tcta, Tdrd5, Tead1, Tekt4, Tesc, Tesl2, Tesmin, Th, Thnsl2, Tle3, Tln2, Tmbim1, Tmem132a, Tmem132e, Tmem176a, Tmem176b, Tmem179b, Tmem205, Tmem218, Tmem220,
Tmem255b, Tmem38a, Tmem54, Tnnc2, Tnnt2, Tnpo1, Tonsl, Tpbgl, Tpsb2, Trappc6a, Trappc9, Trim36, Trim37, Trim47, Trmu, Trpv2, Tsc22d3, Tspan1, Ttc13, Ttc17, Ttc7b, Ttll9, Twf2, Txlna, Txnip,
Tyw1, Uba1, Ube2l6, Ube4b, Ubiad1, Usp18, Vac14, Vasn, Vnn1, Vps33a, Vps8, Wdr35, Wdr45, Wfdc1, Wfdc6a, Wfs1, Wif1, Wnt10a, Wnt5a, Wwc1, Yipf2, Ypel3, Ypel4, Zar1, Zdhhc1,
Zfpm1, Zmiz2, Zswim5

Gene set: PC12 Htt-Q74 Vs PC12 Htt-Q23 Upon 120 H Of Induction PMID28499347
Study: PMID:28499347
